# Harringtonine_NCI-H1792

Organism: Homo sapiens
Source: Harmonizome dataset Tahoe Therapeutics Tahoe 100M Perturbation Atlas
Set type: drug perturbation
Association: gene-drug perturbation associations by differential expression of gene following drug perturbation
Measurement: gene expression by RNA-seq

Harringtonine perturbation in NCI-H1792 cell line (Tahoe Therapeutics)

Increased expression (100):
CXCL8, VIM, GAPDH, AKAP12, PPP1R15A, MT2A, TNFAIP2, SQSTM1, TMSB10, PKM, TXNRD1, REL, HSP90B1, PRRC2C, BIRC3, HSP90AB1, NFKBIA, FTL, ENO1, PTMA, BHLHE40, HIVEP2, KLF10, LDHA, MARCKS,
TXNIP, RPLP1, JUN, RSRC2, INSIG1, B2M, DDIT4, EEF2, HSP90AA1, EIF1, IER3, MYH9, BAZ1A, TNFAIP3, FOSL1, EIF5B, RPS19, NAP1L1, EGR1, ADM, ANGPTL4, NPM1, RPL23, CXCL3, NAV3,
AHNAK, CXCL1, RPS6, HDAC9, UBC, RPS8, EIF4G2, KDM3A, RPL37A, STC1, DNAJC5, RPS12, RPS3, PDGFA, RPL36, RPL31, KLF6, RPL35A, H3-3B, BTG1, KTN1, ZBTB10, RPL32, ACTG1, RLF,
TMSB4X, RPL11, TFPI2, RIOK3, HNRNPU, HMGA1, POTEF, RPL5, RPL17-C18orf32, RBM25, RPLP2, H1-0, RPS29, LOC112694756, ZFP36, SAMD9, RPL19, RPL34, PNRC1, RPL37, ANKRD33B, ALCAM, ABL2, RPS17, BRD2

Decreased expression (100):
- PDE4D (phosphodiesterase 4D)
- FNDC3B (fibronectin type III domain containing 3B)
- CD55 (CD55 molecule (Cromer blood group))
- SIPA1L1 (signal induced proliferation associated 1 like 1)
- IGFBP3 (insulin like growth factor binding protein 3)
- GLCCI1 (glucocorticoid induced 1)
- EFNA5 (ephrin A5)
- NHS (NHS actin remodeling regulator)
- PITPNC1 (phosphatidylinositol transfer protein cytoplasmic 1)
- SDK1 (sidekick cell adhesion molecule 1)
- OSMR (oncostatin M receptor)
- LOX (lysyl oxidase)
- GPC6 (glypican 6)
- VMP1 (vacuole membrane protein 1)
- PTPN12 (protein tyrosine phosphatase non-receptor type 12)
- CD44 (CD44 molecule (IN blood group))
- DOCK5 (dedicator of cytokinesis 5)
- PSD3 (pleckstrin and Sec7 domain containing 3)
- GRB10 (growth factor receptor bound protein 10)
- ETV6 (ETS variant transcription factor 6)
- DPYD (dihydropyrimidine dehydrogenase)
- SRGAP1 (SLIT-ROBO Rho GTPase activating protein 1)
- TFPI (tissue factor pathway inhibitor)
- CSGALNACT1 (chondroitin sulfate N-acetylgalactosaminyltransferase 1)
- LHFPL2 (LHFPL tetraspan subfamily member 2)
- NRP1 (neuropilin 1)
- AGAP1 (ArfGAP with GTPase domain, ankyrin repeat and PH domain 1)
- SEC31A (SEC31 homolog A, COPII component)
- RAD51B (RAD51 paralog B)
- FAM20C (FAM20C golgi associated secretory pathway kinase)
- COPA (coat protein complex I subunit alpha)
- TTC3 (tetratricopeptide repeat domain 3)
- NTN4 (netrin 4)
- ANKRD28 (ankyrin repeat domain 28)
- EDIL3 (EGF like and discoidin domains 3)
- HMGA2 (high mobility group AT-hook 2)
- NPC1 (NPC intracellular cholesterol transporter 1)
- RUNX2 (RUNX family transcription factor 2)
- PID1 (phosphotyrosine interaction domain containing 1)
- CAMK1D (calcium/calmodulin dependent protein kinase ID)
- ABCA1 (ATP binding cassette subfamily A member 1)
- ZEB2 (zinc finger E-box binding homeobox 2)
- MON2 (MON2 regulator of endosome-to-Golgi trafficking)
- IMMP2L (inner mitochondrial membrane peptidase subunit 2)
- EXOC6B (exocyst complex component 6B)
- RAB27B (RAB27B, member RAS oncogene family)
- EHBP1 (EH domain binding protein 1)
- VRK2 (VRK serine/threonine kinase 2)
- ARHGAP5 (Rho GTPase activating protein 5)
- FBXL13 (F-box and leucine rich repeat protein 13)
- RERE (arginine-glutamic acid dipeptide repeats)
- AOPEP (aminopeptidase O (putative))
- NPAS2 (neuronal PAS domain protein 2)
- CDH13 (cadherin 13)
- SIK3 (SIK family kinase 3)
- ITCH (itchy E3 ubiquitin protein ligase)
- STRN3 (striatin 3)
- COG5 (component of oligomeric golgi complex 5)
- NRG1 (neuregulin 1)
- SEMA3A (semaphorin 3A)
- HERC4 (HECT and RLD domain containing E3 ubiquitin protein ligase 4)
- TANC2 (tetratricopeptide repeat, ankyrin repeat and coiled-coil containing 2)
- ADD3 (adducin 3)
- TNNC1 (troponin C1, slow skeletal and cardiac type)
- SPRED2 (sprouty related EVH1 domain containing 2)
- SOD2 (superoxide dismutase 2)
- STK38L (serine/threonine kinase 38 like)
- MBD5 (methyl-CpG binding domain protein 5)
- MEF2A (myocyte enhancer factor 2A)
- KSR1 (kinase suppressor of ras 1)
- GFPT1 (glutamine--fructose-6-phosphate transaminase 1)
- EXT1 (exostosin glycosyltransferase 1)
- PPFIBP1 (PPFIB scaffold protein 1)
- GLIS3 (GLIS family zinc finger 3)
- INPP4B (inositol polyphosphate-4-phosphatase type II B)
- MAP3K5 (mitogen-activated protein kinase kinase kinase 5)
- RNF24 (ring finger protein 24)
- CD109 (CD109 molecule)
- TBC1D8 (TBC1 domain family member 8)
- SOS2 (SOS Ras/Rho guanine nucleotide exchange factor 2)
- MMAB (metabolism of cobalamin associated B)
- PDLIM5 (PDZ and LIM domain 5)
- NR3C1 (nuclear receptor subfamily 3 group C member 1)
- NF1 (neurofibromin 1)
- GREB1L (GREB1 like retinoic acid receptor coactivator)
- USP34 (ubiquitin specific peptidase 34)
- EGFR (epidermal growth factor receptor)
- FHIP1A (FHF complex subunit HOOK interacting protein 1A)
- LRBA (LPS responsive beige-like anchor protein)
- RAB1A (RAB1A, member RAS oncogene family)
- MAML2 (mastermind like transcriptional coactivator 2)
- SEC23A (SEC23 homolog A, COPII component)
- CALU (calumenin)
- UBE2H (ubiquitin conjugating enzyme E2 H)
- APBB2 (amyloid beta precursor protein binding family B member 2)
- ITPR1 (inositol 1,4,5-trisphosphate receptor type 1)
- TGM2 (transglutaminase 2)
- LRRC49 (leucine rich repeat containing 49)
- KIAA1328 (KIAA1328)
- IL1R1 (interleukin 1 receptor type 1)
